# Dicer1 KO mouse GSE7141 sample 1812

Organism: Mus musculus
Source: Enrichr library Gene Perturbations from GEO
Set type: genes differentially expressed after knockdown, knockout, mutation or overexpression of the named gene
Resource: http://www.ncbi.nlm.nih.gov/geo/

Up-regulated or higher (320):
9530068E07Rik, Acadm, Acot10, Acot9, Actg1, Adam9, ADSS, Ago1, Ak7, Anapc5, Anxa1, Anxa3, Ap3b1, Apobec2, Arhgdib, Arrdc3, Asah1, Atp5f1a, Atp5pd, Atp5po, Bcap31, Bcat1, C1qbp, Cacybp, Calcoco2,
Calm1, Calm2, Capns1, Capzb, Castor1, Cat, Cbr3, Ccdc43, Ccnb2, Cct2, Cd81, Cdc5l, Cdkn1a, Cenpv, Cep55, Cfap36, Ckb, Clic4, Clptm1l, Cltc, Cndp2, Cnot6, Coa3, Cops3, Cox5b,
Cs, Csrp1, Cst3, Cstb, Cth, Cyb5r1, Cyc1, Cyfip1, Dars1, Dazap2, Ddx3x, Dnajc7, Dnpep, Dynll2, Dynlt1a, Ebp, Eef1b2, Eftud2, Ehd1, Ei24, Eif2s2, Eif4a1, Eif4a3, Emc2, Enah,
Epas1, Ephx2, Etfa, Etfb, Farsb, Fbxo15, Fh1, Fnta, Folr1, Fstl1, Fth1, Fxyd6, Gabarap, Galk1, Gars1, Gdi2, Get3, Gfpt2, Glo1, Glod4, GM20253, Gm4076, Gm5526, Golm1, Gpi1,
Gps1, Gpx1, Gpx4, Grn, Gstp1, H3f3a, H3f5, Hadh, Haus1, Hck, Hexb, Hint1, Htra1, Idh3g, Ifi35, Ifitm2, Ifitm3, Jpt1, Jup, Kank2, Kat2b, Kdm3a, Klf2, Kpna2, L1td1,
Lamp1, Lamp2, Lap3, Lbr, Lgals3, Lgals9, Llgl2, LOC100503721, Lonrf1, Lrrc34, Lrrc59, Lxn, Lypla1, Lyplal1, MARC2, Mcm3, Mdh1, Mdh2, Mdk, Med28, Morf4l1, Morf4l1-ps1, Mpc1, Pfn2, Mreg,
Mrpl15, Mrpl22, Mrpl30, Mrpl32, Mrps22, Mrps7, Mt1, Mt2, Mybbp1a, Myh10, Myl12b, Mylpf, Nmi, Naa38, Ndufa10, Ndufa13, Ndufa9, Ndufb11, Ndufb3, Ndufb5, Ndufs2, Ndufs8, Ndufv1, Nefl, Nfu1,
Nherf1, Niban2, Nipsnap1, Nr0b1, Nup88, Oas1a, Oat, P3h4, Parp1, Pbk, Pdcd5, Pdgfc, Pecam1, Pex13, Pfdn1, Pgd, Pgrmc1, Phf11d, Phf23, Pip4p2, Pipox, Plekhm1, Plin3, Pno1, Pold2,
Ppic, Ppp1r7, Ppp2ca, Prdx6, Prorp, Prpf8, Prr13, Psmb10, Psmb3, Psmb6, Psmb7, Psmc5, Psmd1, Psmd12, Psmd3, Psmd5, Psme1, Psme2, Ptgr1, Ptpmt1, Pttg1, Rapgef2, Rars1, Rdm1, Rhob,
Rhox5, Rnaset2b, Rnf128, Rnf149, Rnh1, Rpa1, Rpia, Rpl10a, Rpl19, Rpl23a, Rpl26, Rpl27, Rpl31-ps12, Rpl32, Rpl36, Rpl36a, Rpl38, Rps27a, Rrp15, S100a11, Samm50, Sar1b, Scarb2, Scpep1, Sdhaf4,
Sdhb, Sdhc, Sec61g, Sf3b1, Sgo2a, Spp1, Slc25a20, Slc25a39, Slc25a40, Slc30a6, Smyd2, Snap47, Snrpe, Snx17, Sparc, Sptan1, Sptbn1, Sqstm1, Srp68, Stmn2, Styxl2, Sumo2, Tanc1, Tapbp, Tbcb,
Tbcd, Tbrg1, Tcea3, Me1, Tefm, Tex19.1, Thoc5, Timm17a, Tkt, Tm9sf5, Tmem192, Tmem223, Tmem64, Tnfaip1, Tnip1, Tns3, Trap1, Trap1a, Tsr1, Tuba4a, Tubb2a, Tubb2a-ps2, Tubb2b, Tubg1, Twf1,
Ubald2, Ubc, Ubxn1, Uchl1, Ufc1, Ugdh, Upp1, Uqcrc1, Uqcrc2, Uqcrfs1, Usp46, Vdac1, Vdac3, Vim, Vma12, Wfdc2, Xaf1, Xbp1, Xrcc5, Zwint

Down-regulated or lower (280):
1110038B12Rik, 1810009A15Rik, 2010204K13Rik, Actb, Adh5, Ahcy, Akap12, Akr1b1, Aldoa, Alyreffm10, Amd1, Anp32b, Apoe, Arid1a, Arpc3, Atox1, Atp5mc3, Atp5mf, Atp5mk, Atp6v1c1, AU015836, BC094435, Bccip, Bex1, Bex3,
Bex4, Bloc1s2, Bnip3, Bola2, Bud31, Ca2, Ccnb1, Ccnb1ip1, Cd9, Cdc34, Cdk2ap1, Chchd10, Chchd2, Ckap2, Cks1b, Cks2, Cnbp, Cnn2, Cox17, Cox6c, Cox7a2, Coxfa4, Crip2, Cripto, Ctbp2,
Ctsl, Dbf4, Dctpp1, Ddx21, Dek, Denr, Dkc1, Dmac1, Dnajc9, Dnmt3b, Dnmt3l, Dppa2, Dppa4, Dstn, Dut, Eef1d, Eef1e1, Egr1, Eif1ax, Eif2s3x, Eif3j1, Eif4a2, Eif6, Enc1, Eras,
Erh, Fabp5, Fat1, Fau, Fbxo5, Fkbp1a, Fmr1nb, Fus, G6pdx, Gcsh, Gja1, Gldc, Glud1, Gm10221, Gm12481, GM19420, Gm3373, GM3601, Gm5643, Gm6402, Gm6788, Gmnn, Gng3, Gnl3, Hdgf,
Hikeshi, Hk2, Hmga1b, Hmgn1, Hmgn2-ps1, Hnrnpa3, Hnrnpf, Hsp90b1, Ier2, Igfbp2, Impdh2, Jarid2, Klhl13, Krt18, Krt8, Lamtor1, Laptm4a, Ldha, Lgals1, Lin28a, LOC100045848, LOC100504949, LOC630855, Lsm3, Lsm4,
Lsm5, Lyar, Mad2l1, Mak16, Manf, Mcm2, Mcts1, Med10, Morc1, Morf4l2, Mrfap1, Mrpl12, Mrpl18, Mrpl20, Mrpl42, Mrps17, Mtm1, Nasp, Ndufb10, Ndufv3, Nedd8, Nhp2, Nip7, Nnat, Noct,
Nolc1, Nop10, Nop56, Nsun2, Nt5dc2, Nup37, Nutf2, Oaz1-ps, Odc1, Ost4, Pa2g4, Pabpc1, Pabpc4, Pabpn1, Paip2, Pbdc1, Pcbp2, Pcna, Pdap1, Pdcd11, Pebp1, Pfdn4, Pfdn6, Pfkl, Pfn1,
Pgam1, Pgk1, Phb2, Phc1, Phf5a, Phlda2, Pim1, Pim2, Pim3, Pin1, Pkm, Pmm1, Polr1c, Polr1d, Polr1h, Polr2b, Polr2d, Polr2g, Polr2h, Polr2l, Pomp, Ppa1, Ppil1, Prmt1, Prpf19,
Ptp4a2, Rabggtb, Ramac, Ranbp1, Rangrf, Snurf, Rnf44, Rnps1, Rpl11, Rpl24, Rpl35a, Rpl39l, Rpl6, Rpl7a, Rpl7l1, Rpl9, Rplp0, Rplp1, Rps21, Rps27l, Rps27rt, S100a10, Sat1, Scd2, Tdh,
Sec61b, Selenoh, Selenow, Set, Sf3b5, Sinhcaf, Siva1, Slc25a4, Slc2a1, Slc2a3, Slc38a2, Slc7a3, Slirp, Smim15, Snhg1, Snhg3, Snhg8, Snrpd2, Snrpg, Snu13, Spink1, Srm, Srp19, Srsf5, Ssr2,
Ssr3, Sub1, Swi5, Syce2, Tagln, Tceal9, Tdg, Tex10, Tfdp1, Tgif1, Timm10, Timm8a1, Tipin, Tma7, Tomm5, Tomm6, Tpi1, Trh, Trp53inp1, U2af1, Ube2c, Ube2s, Uqcr11, Uqcrh, Utp4,
Wdr3, Wdr74, Wdr77, Ythdf1, Zmat3

Study: GSE7141
